# CPC019 MCF7 24H-BRD-K51556300-10.0

Organism: Homo sapiens
Source: Enrichr library LINCS L1000 Chem Pert
Set type: genes differentially expressed after treatment with a drug or compound
Resource: https://clue.io/

Up-regulated or higher (99):
- KDM4A (lysine demethylase 4A)
- PTMA (prothymosin alpha)
- BMP3 (bone morphogenetic protein 3)
- RNF34 (ring finger protein 34)
- DPM2 (dolichyl-phosphate mannosyltransferase subunit 2, regulatory)
- NPR2 (natriuretic peptide receptor 2)
- AKR1C3 (aldo-keto reductase family 1 member C3)
- ALPG (alkaline phosphatase, germ cell)
- ALOX5AP (arachidonate 5-lipoxygenase activating protein)
- CLN5 (CLN5 lysosomal BMP synthase)
- CFH (complement factor H)
- MVB12B (multivesicular body subunit 12B)
- KCTD14 (potassium channel tetramerization domain containing 14)
- CCL17 (C-C motif chemokine ligand 17)
- CDH17 (cadherin 17)
- EIF5A (eukaryotic translation initiation factor 5A)
- NRXN2 (neurexin 2)
- SPICE1 (spindle and centriole associated protein 1)
- ADH5 (alcohol dehydrogenase 5 (class III), chi polypeptide)
- PTK2B (protein tyrosine kinase 2 beta)
- TATDN2 (TatD DNase domain containing 2)
- ATP6V0A1 (ATPase H+ transporting V0 subunit a1)
- ABCF2 (ATP binding cassette subfamily F member 2)
- GTPBP8 (GTP binding protein 8)
- ICAM3 (intercellular adhesion molecule 3)
- CAPRIN1 (cell cycle associated protein 1)
- CLN8 (CLN8 transmembrane ER and ERGIC protein)
- AGRN (agrin)
- TAPBPL (TAP binding protein like)
- KAT7 (lysine acetyltransferase 7)
- DTNA (dystrobrevin alpha)
- ADCYAP1 (adenylate cyclase activating polypeptide 1)
- ARHGAP22 (Rho GTPase activating protein 22)
- TJAP1 (tight junction associated protein 1)
- MIA2 (MIA SH3 domain ER export factor 2)
- PTPRC (protein tyrosine phosphatase receptor type C)
- APBA1 (amyloid beta precursor protein binding family A member 1)
- ATXN2L (ataxin 2 like)
- CCNA2 (cyclin A2)
- FIS1 (fission, mitochondrial 1)
- ENSA (endosulfine alpha)
- ADA (adenosine deaminase)
- CYP2E1 (cytochrome P450 family 2 subfamily E member 1)
- CEP68 (centrosomal protein 68)
- DDX31 (DEAD-box helicase 31)
- IDUA (alpha-L-iduronidase)
- HBB (hemoglobin subunit beta)
- ARHGAP19 (Rho GTPase activating protein 19)
- EPN2 (epsin 2)
- EPS8 (EGFR pathway substrate 8, signaling adaptor)
- PSORS1C2 (psoriasis susceptibility 1 candidate 2)
- BRD3OS (BRD3 opposite strand)
- IMPG1 (interphotoreceptor matrix proteoglycan 1)
- HAVCR1 (hepatitis A virus cellular receptor 1)
- ACTL7A (actin like 7A)
- CDC20 (cell division cycle 20)
- CHRNA2 (cholinergic receptor nicotinic alpha 2 subunit)
- GAPDH (glyceraldehyde-3-phosphate dehydrogenase)
- PRY (PTPN13 like Y-linked)
- FOXM1 (forkhead box M1)
- L1CAM (L1 cell adhesion molecule)
- GNL3L (G protein nucleolar 3 like)
- CCKAR (cholecystokinin A receptor)
- LMO4 (LIM domain only 4)
- ALDH1L1 (aldehyde dehydrogenase 1 family member L1)
- LOX (lysyl oxidase)
- DPT (dermatopontin)
- IFT122 (intraflagellar transport 122)
- LSM14A (LSM14A mRNA processing body assembly factor)
- SRCAP (Snf2 related CREBBP activator protein)
- FRMPD1 (FERM and PDZ domain containing 1)
- PIN1P1 (peptidylprolyl cis/trans isomerase, NIMA-interacting 1 pseudogene 1)
- KHSRP (KH-type splicing regulatory protein)
- AASS (aminoadipate-semialdehyde synthase)
- INVS (inversin)
- ATP6V0E1 (ATPase H+ transporting V0 subunit e1)
- IL16 (interleukin 16)
- DECR2 (2,4-dienoyl-CoA reductase 2)
- FERMT2 (FERM domain containing kindlin 2)
- KDM4C (lysine demethylase 4C)
- KNL1 (kinetochore scaffold 1)
- NRF1 (nuclear respiratory factor 1)
- VPS26C (VPS26 endosomal protein sorting factor C)
- GALR2 (galanin receptor 2)
- PACSIN3 (protein kinase C and casein kinase substrate in neurons 3)
- PLS1 (plastin 1)
- ITGB2 (integrin subunit beta 2)
- IMP4 (IMP U3 small nucleolar ribonucleoprotein 4)
- APOE (apolipoprotein E)
- ARHGAP33 (Rho GTPase activating protein 33)
- SIGLEC8 (sialic acid binding Ig like lectin 8)
- IL27RA (interleukin 27 receptor subunit alpha)
- CLCNKB (chloride voltage-gated channel Kb)
- DICER1 (dicer 1, ribonuclease III)
- KBTBD11 (kelch repeat and BTB domain containing 11)
- CCDC144A (coiled-coil domain containing 144A)
- GHR (growth hormone receptor)
- CLU (clusterin)
- SNX6 (sorting nexin 6)

Down-regulated or lower (110):
- TENT5A (terminal nucleotidyltransferase 5A)
- ADAMTS9 (ADAM metallopeptidase with thrombospondin type 1 motif 9)
- DDX19A (DEAD-box helicase 19A)
- CNTLN (centlein)
- OXCT1 (3-oxoacid CoA-transferase 1)
- CD47 (CD47 molecule)
- COL6A1 (collagen type VI alpha 1 chain)
- ANXA2 (annexin A2)
- DEGS1 (delta 4-desaturase, sphingolipid 1)
- TGFBR2 (transforming growth factor beta receptor 2)
- GFI1B (growth factor independent 1B transcriptional repressor)
- ATP2A3 (ATPase sarcoplasmic/endoplasmic reticulum Ca2+ transporting 3)
- GABRG2 (gamma-aminobutyric acid type A receptor subunit gamma2)
- RXYLT1 (ribitol xylosyltransferase 1)
- EIF4EBP1 (eukaryotic translation initiation factor 4E binding protein 1)
- ALAD (aminolevulinate dehydratase)
- AASDHPPT (aminoadipate-semialdehyde dehydrogenase-phosphopantetheinyl transferase)
- BCLAF1 (BCL2 associated transcription factor 1)
- ADAM3A (ADAM metallopeptidase domain 3A (pseudogene))
- CNOT4 (CCR4-NOT transcription complex subunit 4)
- BTBD3 (BTB domain containing 3)
- ANKRD36BP2 (ankyrin repeat domain 36B pseudogene 2)
- CCDC81 (coiled-coil domain containing 81)
- ATN1 (atrophin 1)
- GDF2 (growth differentiation factor 2)
- ARFGEF1 (ARF guanine nucleotide exchange factor 1)
- INPP1 (inositol polyphosphate-1-phosphatase)
- SINHCAF (SIN3-HDAC complex associated factor)
- ALOX12 (arachidonate 12-lipoxygenase, 12S type)
- STAT5B (signal transducer and activator of transcription 5B)
- HAMP (hepcidin antimicrobial peptide)
- COA1 (cytochrome c oxidase assembly factor 1)
- HADHB (hydroxyacyl-CoA dehydrogenase trifunctional multienzyme complex subunit beta)
- C2CD2 (C2 calcium dependent domain containing 2)
- DCPS (decapping enzyme, scavenger)
- GAPDH (glyceraldehyde-3-phosphate dehydrogenase)
- LAGE3 (L antigen family member 3)
- DSCC1 (DNA replication and sister chromatid cohesion 1)
- GNAS (GNAS complex locus)
- CHRNA4 (cholinergic receptor nicotinic alpha 4 subunit)
- DCP1A (decapping mRNA 1A)
- APOC4 (apolipoprotein C4)
- FERMT2 (FERM domain containing kindlin 2)
- DDOST (dolichyl-diphosphooligosaccharide--protein glycosyltransferase non-catalytic subunit)
- COBLL1 (cordon-bleu WH2 repeat protein like 1)
- GUCY1A2 (guanylate cyclase 1 soluble subunit alpha 2)
- MICALL1 (MICAL like 1)
- JMJD6 (jumonji domain containing 6, arginine demethylase and lysine hydroxylase)
- AMH (anti-Mullerian hormone)
- KHDC4 (KH domain containing 4, pre-mRNA splicing factor)
- TNIP1 (TNFAIP3 interacting protein 1)
- GNPDA1 (glucosamine-6-phosphate deaminase 1)
- TSPAN6 (tetraspanin 6)
- PYGL (glycogen phosphorylase L)
- ASB1 (ankyrin repeat and SOCS box containing 1)
- CXCR3 (C-X-C motif chemokine receptor 3)
- ANXA5 (annexin A5)
- PSME2 (proteasome activator subunit 2)
- FUT2 (fucosyltransferase 2 (H blood group))
- RPS6 (ribosomal protein S6)
- CLDN9 (claudin 9)
- UBE3B (ubiquitin protein ligase E3B)
- GML (glycosylphosphatidylinositol anchored molecule like)
- PGRMC1 (progesterone receptor membrane component 1)
- LINC01558 (long intergenic non-protein coding RNA 1558)
- GJB1 (gap junction protein beta 1)
- EXTL3 (exostosin like glycosyltransferase 3)
- IL1B (interleukin 1 beta)
- CCDC33 (coiled-coil domain containing 33)
- F2R (coagulation factor II thrombin receptor)
- ANXA3 (annexin A3)
- GABRQ (gamma-aminobutyric acid type A receptor subunit theta)
- DBN1 (drebrin 1)
- ADAM5 (ADAM metallopeptidase domain 5 (pseudogene))
- PAFAH1B3 (platelet activating factor acetylhydrolase 1b catalytic subunit 3)
- CHI3L1 (chitinase 3 like 1)
- FLNB (filamin B)
- DDT (D-dopachrome tautomerase)
- MNAT1 (MNAT1 component of CDK activating kinase)
- EED (embryonic ectoderm development)
- ARIH2 (ariadne RBR E3 ubiquitin protein ligase 2)
- ASGR2 (asialoglycoprotein receptor 2)
- HGFAC (HGF activator)
- RALA (RAS like proto-oncogene A)
- DUSP4 (dual specificity phosphatase 4)
- BMP2K (BMP2 inducible kinase)
- CASP3 (caspase 3)
- DCAKD (dephospho-CoA kinase domain containing)
- AMD1 (adenosylmethionine decarboxylase 1)
- COASY (Coenzyme A synthase)
- ARL1 (ARF like GTPase 1)
- ADGRE3 (adhesion G protein-coupled receptor E3)
- AURKA (aurora kinase A)
- FOLH1 (folate hydrolase 1)
- HMGCR (3-hydroxy-3-methylglutaryl-CoA reductase)
- ATP2B2 (ATPase plasma membrane Ca2+ transporting 2)
- TIMM17B (translocase of inner mitochondrial membrane 17B)
- CES3 (carboxylesterase 3)
- GGCX (gamma-glutamyl carboxylase)
- SPEN (spen family transcriptional repressor)
- CDK17 (cyclin dependent kinase 17)
- MOG (myelin oligodendrocyte glycoprotein)
- C7 (complement C7)
- LSR (lipolysis stimulated lipoprotein receptor)
- IKBKE (inhibitor of nuclear factor kappa B kinase subunit epsilon)
- CCDC40 (coiled-coil domain 40 molecular ruler complex subunit)
- CDHR5 (cadherin related family member 5)
- CXCL2 (C-X-C motif chemokine ligand 2)
- BRD4 (bromodomain containing 4)
- ZC2HC1C (zinc finger C2HC-type containing 1C)
